Organism: Homo sapiens
Source: Harmonizome dataset LINCS L1000 CMAP Signatures of Differentially Expressed Genes for Small Molecules
Set type: small molecule perturbation
Association: gene-small molecule associations by differential expression of gene following small molecule perturbation
Measurement: gene expression by L1000 assay

Increased expression (140):
- GFPT1 (glutamine--fructose-6-phosphate transaminase 1)
- SLC38A1 (solute carrier family 38 member 1)
- MXI1 (MAX interactor 1, dimerization protein)
- SAT1 (spermidine/spermine N1-acetyltransferase 1)
- GNPDA1 (glucosamine-6-phosphate deaminase 1)
- CDKN1A (cyclin dependent kinase inhibitor 1A)
- MGLL (monoglyceride lipase)
- IL32 (interleukin 32)
- S100P (S100 calcium binding protein P)
- IGF2R (insulin like growth factor 2 receptor)
- INSIG1 (insulin induced gene 1)
- CXCL2 (C-X-C motif chemokine ligand 2)
- DUSP5 (dual specificity phosphatase 5)
- SULT1C2 (sulfotransferase family 1C member 2)
- CYP51A1 (cytochrome P450 family 51 subfamily A member 1)
- SDCBP (syndecan binding protein)
- NUPR1 (nuclear protein 1, transcriptional regulator)
- STX3 (syntaxin 3)
- TOX3 (TOX high mobility group box family member 3)
- DNAJB9 (DnaJ heat shock protein family (Hsp40) member B9)
- LAMB3 (laminin subunit beta 3)
- TRIB3 (tribbles pseudokinase 3)
- APOD (apolipoprotein D)
- 1060P11.3
- PHLDA2 (pleckstrin homology like domain family A member 2)
- SQSTM1 (sequestosome 1)
- NFKBIB (NFKB inhibitor beta)
- SGK1 (serum/glucocorticoid regulated kinase 1)
- NFKBIA (NFKB inhibitor alpha)
- ALDOC (aldolase, fructose-bisphosphate C)
- BCL6 (BCL6 transcription repressor)
- MSMO1 (methylsterol monooxygenase 1)
- CXCL3 (C-X-C motif chemokine ligand 3)
- JUN (Jun proto-oncogene, AP-1 transcription factor subunit)
- CXCL8 (C-X-C motif chemokine ligand 8)
- DNAJB2 (DnaJ heat shock protein family (Hsp40) member B2)
- DCLK1 (doublecortin like kinase 1)
- LDLR (low density lipoprotein receptor)
- GDF15 (growth differentiation factor 15)
- SOX4 (SRY-box transcription factor 4)
- TSKU (tsukushi, small leucine rich proteoglycan)
- SLC2A6 (solute carrier family 2 member 6)
- GAB2 (GRB2 associated binding protein 2)
- SPINK1 (serine peptidase inhibitor Kazal type 1)
- MIR22HG (MIR22 host gene)
- SLC3A2 (solute carrier family 3 member 2)
- BTG1 (BTG anti-proliferation factor 1)
- NEAT1 (nuclear paraspeckle assembly transcript 1)
- MAFF (MAF bZIP transcription factor F)
- TNFAIP6 (TNF alpha induced protein 6)
- HSPA6 (heat shock protein family A (Hsp70) member 6)
- MKNK2 (MAPK interacting serine/threonine kinase 2)
- ARHGEF2 (Rho/Rac guanine nucleotide exchange factor 2)
- VAT1 (vesicle amine transport 1)
- PLPP3 (phospholipid phosphatase 3)
- ADM (adrenomedullin)
- SQLE (squalene epoxidase)
- CSTB (cystatin B)
- MVP (major vault protein)
- SLC6A8 (solute carrier family 6 member 8)
- MAST4 (microtubule associated serine/threonine kinase family member 4)
- PDE2A (phosphodiesterase 2A)
- ASS1 (argininosuccinate synthase 1)
- HMGCR (3-hydroxy-3-methylglutaryl-CoA reductase)
- HSPA1A (heat shock protein family A (Hsp70) member 1A)
- MFAP5 (microfibril associated protein 5)
- HBP1 (HMG-box transcription factor 1)
- PPP1R15A (protein phosphatase 1 regulatory subunit 15A)
- ACVR1 (activin A receptor type 1)
- ISG20 (interferon stimulated exonuclease gene 20)
- KCNK1 (potassium two pore domain channel subfamily K member 1)
- WIPI1 (WD repeat domain, phosphoinositide interacting 1)
- ATF3 (activating transcription factor 3)
- RAP1GAP (RAP1 GTPase activating protein)
- TNIP1 (TNFAIP3 interacting protein 1)
- HYOU1 (hypoxia up-regulated 1)
- TSPAN7 (tetraspanin 7)
- ASNS (asparagine synthetase (glutamine-hydrolyzing))
- EDEM1 (ER degradation enhancing alpha-mannosidase like protein 1)
- KLF5 (KLF transcription factor 5)
- TXNRD1 (thioredoxin reductase 1)
- RHOQ (ras homolog family member Q)
- HTATIP2 (HIV-1 Tat interactive protein 2)
- CD55 (CD55 molecule (Cromer blood group))
- BMP2 (bone morphogenetic protein 2)
- LPAR2 (lysophosphatidic acid receptor 2)
- BTG2 (BTG anti-proliferation factor 2)
- IER5 (immediate early response 5)
- VEGFA (vascular endothelial growth factor A)
- COL9A3 (collagen type IX alpha 3 chain)
- CXCL1 (C-X-C motif chemokine ligand 1)
- PIR (pirin)
- FEM1C (fem-1 homolog C)
- SLC7A5 (solute carrier family 7 member 5)
- BNIP3L (BCL2 interacting protein 3 like)
- GARS1 (glycyl-tRNA synthetase 1)
- SLC7A11 (solute carrier family 7 member 11)
- NPC1 (NPC intracellular cholesterol transporter 1)
- AKR1C3 (aldo-keto reductase family 1 member C3)
- RABAC1 (Rab acceptor 1)
- NDRG1 (N-myc downstream regulated 1)
- HMOX1 (heme oxygenase 1)
- TRIB1 (tribbles pseudokinase 1)
- NEDD4L (NEDD4 like E3 ubiquitin protein ligase)
- ANKRD10 (ankyrin repeat domain 10)
- NTRK2 (neurotrophic receptor tyrosine kinase 2)
- RNF19B (ring finger protein 19B)
- PMAIP1 (phorbol-12-myristate-13-acetate-induced protein 1)
- DDIT4 (DNA damage inducible transcript 4)
- AKR1B10 (aldo-keto reductase family 1 member B10)
- TNFAIP3 (TNF alpha induced protein 3)
- SFRP4 (secreted frizzled related protein 4)
- ARG2 (arginase 2)
- GPR137B (G protein-coupled receptor 137B)
- ACKR3 (atypical chemokine receptor 3)
- SHMT2 (serine hydroxymethyltransferase 2)
- PLIN2 (perilipin 2)
- UGDH (UDP-glucose 6-dehydrogenase)
- KLHL24 (kelch like family member 24)
- SOD2 (superoxide dismutase 2)
- UPP1 (uridine phosphorylase 1)
- ABLIM1 (actin binding LIM protein 1)
- AKR1C1 (aldo-keto reductase family 1 member C1)
- AKR1C2 (aldo-keto reductase family 1 member C2)
- SCD (stearoyl-CoA desaturase)
- FOSL1 (FOS like 1, AP-1 transcription factor subunit)
- MAP1LC3B (microtubule associated protein 1 light chain 3 beta)
- HMGCS1 (3-hydroxy-3-methylglutaryl-CoA synthase 1)
- WBP2 (WW domain binding protein 2)
- DDIT3 (DNA damage inducible transcript 3)
- CEBPG (CCAAT enhancer binding protein gamma)
- RRAGC (Ras related GTP binding C)
- NEU1 (neuraminidase 1)
- RB1CC1 (RB1 inducible coiled-coil 1)
- RELB (RELB proto-oncogene, NF-kB subunit)
- GLRX (glutaredoxin)
- MSLN (mesothelin)
- ICAM1 (intercellular adhesion molecule 1)
- GRB7 (growth factor receptor bound protein 7)
- CCNG2 (cyclin G2)

Decreased expression (57):
- MCAM (melanoma cell adhesion molecule)
- CCN1 (cellular communication network factor 1)
- GUCY1A1 (guanylate cyclase 1 soluble subunit alpha 1)
- PCLAF (PCNA clamp associated factor)
- H4C3 (H4 clustered histone 3)
- ITGB1BP1 (integrin subunit beta 1 binding protein 1)
- LOXL1 (lysyl oxidase like 1)
- VRK1 (VRK serine/threonine kinase 1)
- SRSF1 (serine and arginine rich splicing factor 1)
- BACE1 (beta-secretase 1)
- CTSZ (cathepsin Z)
- DPYD (dihydropyrimidine dehydrogenase)
- CXCL9 (C-X-C motif chemokine ligand 9)
- SPDL1 (spindle apparatus coiled-coil protein 1)
- TSEN2 (tRNA splicing endonuclease subunit 2)
- TFPI2 (tissue factor pathway inhibitor 2)
- TYRP1 (tyrosinase related protein 1)
- MSH6 (mutS homolog 6)
- CTSW (cathepsin W)
- OXTR (oxytocin receptor)
- MYCBP (MYC binding protein)
- LMNB1 (lamin B1)
- PPT1 (palmitoyl-protein thioesterase 1)
- GINS2 (GINS complex subunit 2)
- ZMYND11 (zinc finger MYND-type containing 11)
- HLA-DQB1 (major histocompatibility complex, class II, DQ beta 1)
- MCM6 (minichromosome maintenance complex component 6)
- GATA2 (GATA binding protein 2)
- COL3A1 (collagen type III alpha 1 chain)
- PXDN (peroxidasin)
- TMPO (thymopoietin)
- SRSF7 (serine and arginine rich splicing factor 7)
- MXRA5 (matrix remodeling associated 5)
- ACTA2 (actin alpha 2, smooth muscle)
- RGS4 (regulator of G protein signaling 4)
- CCDC85B (coiled-coil domain containing 85B)
- NUP210 (nucleoporin 210)
- CDKN1B (cyclin dependent kinase inhibitor 1B)
- MEIS2 (Meis homeobox 2)
- EHBP1 (EH domain binding protein 1)
- IGHD (immunoglobulin heavy constant delta)
- POLE2 (DNA polymerase epsilon 2, accessory subunit)
- NME4 (NME/NM23 nucleoside diphosphate kinase 4)
- SLC5A6 (solute carrier family 5 member 6)
- ALDH5A1 (aldehyde dehydrogenase 5 family member A1)
- CAD (carbamoyl-phosphate synthetase 2, aspartate transcarbamylase, and dihydroorotase)
- THBS1 (thrombospondin 1)
- SRSF6 (serine and arginine rich splicing factor 6)
- GALC (galactosylceramidase)
- PRIM1 (DNA primase subunit 1)
- ANGPT1 (angiopoietin 1)
- NIPSNAP1 (nipsnap homolog 1)
- TSPAN13 (tetraspanin 13)
- RFC3 (replication factor C subunit 3)
- ADGRG6 (adhesion G protein-coupled receptor G6)
- EFEMP1 (EGF-like fibulin extracellular matrix protein 1)
- CHRDL1 (chordin like 1)

Gene list: BRD-K68185022_Ursolic Acid_HT29_24.0_h_70.07_um
